Gene list: BRD-K84924563_6-diazo-5-oxo-l-norleucine_HCC515_24.0_h_40.0_um
Species: Homo sapiens
Database: Harmonizome dataset LINCS L1000 CMAP Signatures of Differentially Expressed Genes for Small Molecules
Set type: small molecule perturbation
Association: gene-small molecule associations by differential expression of gene following small molecule perturbation
Measurement: gene expression by L1000 assay

Increased expression (8):
- DLK1 (delta like non-canonical Notch ligand 1)
- PLOD2 (procollagen-lysine,2-oxoglutarate 5-dioxygenase 2)
- AKR1C3 (aldo-keto reductase family 1 member C3)
- PIK3CA (phosphatidylinositol-4,5-bisphosphate 3-kinase catalytic subunit alpha)
- IGHM (immunoglobulin heavy constant mu)
- GPNMB (glycoprotein nmb)
- PLA2G4A (phospholipase A2 group IVA)
- HLA-DQA1 (major histocompatibility complex, class II, DQ alpha 1)

Decreased expression (7):
1060P11.3 CCND1 CHAC1 CXCL5 FABP5 ID4 S100B
